Beta-Funaltrexamine
Homo sapiens, Enrichr library LINCS L1000 Chem Pert Consensus Sigs

Set type: genes differentially expressed after treatment with a drug or compound
Resource: https://maayanlab.cloud/sigcom-lincs/#/Download

Up-regulated or higher (249):
A2M, ABAT, ABCB1, ABCC6, ABL1, ACOX2, ACTB, ADM, AFP, AGT, AHSG, AK4, AKAP7, ALB, ALDH1A2, ALG8, AMBP, APLP2, APOA1, APOA2, APOB, APOC2, APOE, APOM, ARL6IP1,
ATRAID, AZGP1, BAALC, BST2, C2CD2, CA2, CAD, CD53, CD59, CD69, CD74, CD84, CD9, CDK17, CEACAM1, CEACAM5, CEACAM6, CEBPA, CEMIP, CFB, CGA, CHD7, CHI3L2, CHRNA9, CKAP4,
CLCA1, CNOT4, CRABP1, CREB3L1, CSAD, CTSB, CX3CR1, CXCL8, CXCR4, DACT1, DHRS11, DLK1, DNAJA3, EIF5A, EIF5B, ENG, ERAP1, ERG, ERLIN2, ESR1, F12, FABP1, FAM216A, FBXO11, FCGRT,
FERMT1, FKBP11, FNDC3B, FST, FTL, FXN, FXYD3, GAL, GALNT1, GALNT7, GANAB, GGH, GLIPR1, GNAS, GPX1, HBD, HBZ, HERC5, HK2, HLA-DRA, HMG20B, HNMT, HSD17B6, ID2, IFI30,
IFI44L, IFITM1, IFITM2, IFITM3, IFRD2, IGFBP2, IL17RB, ITGA6, ITIH2, JCHAIN, KANK1, KCNE4, KDM3A, KRT23, LAMA3, LECT2, LEF1, LEFTY1, LGR5, LILRA2, LIMS1, LIPC, LIPT1, LSM7, LTBP1,
LTF, LYN, LYPLA1, LYZ, MAP7, MMP12, MMP9, MPP1, MRPS16, MRPS30, MT1E, MT1H, MT1HL1, MT2A, MTTP, MYB, MYLIP, NES, NETO2, NFE2, NINJ2, NMI, NOL8, NOTCH1, NPR3,
NRIP3, OAS1, OAT, OLR1, PAH, PAK1, PARP12, PDE3B, PDIA3, PDK1, PF4, PIPOX, PLAC8, PLBD1, PNO1, PPBP, PRDX2, PROM1, PSMD10, PSTPIP2, PTX3, PUS7, PXDN, R3HDM4, RABEPK,
RCL1, RHOB, ROBO1, RPIA, RPL35, RPL36, RPN2, RPP40, RSAD2, RUBCNL, S100P, SATB2, SCAND1, SCGB2A2, SELENBP1, SELENOP, SERF2, SERPINA1, SERPINA3, SERPINB1, SERPINC1, SERPIND1, SERPINF1, SERPINI1, SIRT3,
SLC16A1, SLC17A9, SLC25A15, SLC27A5, SLC2A10, SLC35D1, SLC5A6, SMAD7, SMAGP, SORD, SOX2, SPINK4, SPP1, SPTBN1, SSR4, ST6GAL1, STEAP3, STOM, TAL1, TBX3, TBXA2R, TENT5A, TF, TFF3, TFPI,
TFR2, TGIF1, TM4SF1, TMEM158, TMEM87A, TMT1A, TNC, TOMM20, TOR1A, TOX3, TP53, TRIM22, TRIM24, TSFM, TSPAN5, TTC17, TTR, TYROBP, VSNL1, WASHC4, XAF1, XBP1, XYLT1, ZNF587

Down-regulated or lower (248):
BHLHE41 DKK1 SLC7A7 NEBL CAP2 CDC25B NBEA FGD6 DPT TFAP2C CAV2 VPS45 TMSB15A NOTCH2NLA SPA17 ITPR1 GCH1 DMXL2 NFIB ANXA1 INAVA KRT81 SLAMF1 IL1B MUC16
PAPSS2 BIRC3 PDK4 NHERF1 HSD17B4 MYO5C NBPF10 IQCK PLS1 MYL2 F2RL1 MYOF ZNF185 CDK2AP2 LGALS2 PLA1A FHL1 CLGN CYP1B1 RRAS2 NUP85 SYNM MAOA IRS1 PEX11A
KLK10 RRAGD NXN PDLIM5 PCNA HMGN3 TWIST1 UPK1B ALCAM RTN1 VNN1 TPD52 APOD CLDN1 DPYSL2 HOXC6 MME AP1G2 SEC14L1 GCNT3 NFATC3 RFTN1 EEF1A2 DDAH1 WWC1
CCN2 CCNB1 GMPR2 NME7 CYCS SAMHD1 CFAP69 DCBLD2 NUAK1 NOTCH2 ZBTB18 MTUS1 SPON1 MB HLA-DQB2 FOXG1 CLIC5 ARHGAP29 GULP1 ARNT2 CYP26B1 ADGRL2 PLXNB2 CST6 ARG2
TNF FXYD2 PLAAT3 EZR REC8 TNNT1 EFHC1 AOPEP LPCAT1 LAMA2 NCALD LUM CCN1 ATP6V0D1 CLDN10 HPGD ADAMTS1 PPL PDGFRL PPP1R7 RPS6KA5 DEGS1 PLA2G4A CTNND1 LCP1
AGR2 YME1L1 ZBED2 MBP PLEKHM1 PAEP PHTF2 G3BP1 FABP4 LGR4 PALLD ARPP19 GALC ZBTB16 MFAP5 KRT19 PCDH9 FBLN5 GPM6A UCHL1 LIMCH1 ACTA2 CTBP2 PIH1D1 PEG10
FAM111A ACSL1 DCN MEIS2 TNNC2 ITGA3 SEMA6A CD40 ZDHHC13 KRT7 KYNU MYLK GAS1 GEM TES MAP7D1 CCL8 TPD52L1 MLF1 SEMA3C CITED2 MNS1 GPX3 TNIK SCEL
MARCO CSTA AKR1B1 SLC31A2 NR4A1 NRP1 EMCN DPP4 MYH2 CASP10 CRYBG3 CCL21 ADGRG6 ATP2A1 CFH TFPI2 FMO2 SRPK2 PPP1R3C BAD CYP4B1 PPP3CA CXCL9 IL1R1 CAV1
HLA-DMB HLA-DOB CYFIP2 TM4SF4 BICC1 KLK8 XPNPEP1 TCAP MYRF COL4A3 DLD LMO3 KLK11 PCLO ADGRF5 RBM47 TNFRSF21 COX7A1 STC1 FKBP5 ST6GALNAC5 GNAI1 ISLR CCL19 TSPAN8
TTN DOCK4 TPPP3 ANK3 CRYAB SHTN1 CCR2 PARP2 ATP6V1D HSPB8 KLHL41 MET CALD1 C7 GJA1 STON1 PLN ETV5 TMEM243 ANK2 GPRC5B UCP2 MSMB
